AE-34-SK19_0.1uM
Homo sapiens, Harmonizome dataset NIBR DRUG-seq U2OS MoA Box Gene Expression Profiles

Dose=0.1uM, 3-{[(5-Chloro-3-methyl-1-benzothien-2-yl)sulfonyl]amino}benzoic acid, 6-Phosphofructo-2-Kinase/Fructose-2,6-Biphosphatase 3 (PFKFB3) Inhibitors targeting PFKFB3, PFKFB4 (Novartis, 56941306)

Link: https://pubchem.ncbi.nlm.nih.gov/compound/56941306
Set type: drug perturbation
Association: gene-drug perturbation associations by differential expression of gene following drug perturbation
Measurement: gene expression by RNA-seq

Increased expression (13):
- RNASEK (ribonuclease K)
- PPM1F (protein phosphatase, Mg2+/Mn2+ dependent 1F)
- RPS28 (ribosomal protein S28)
- BCR (BCR activator of RhoGEF and GTPase)
- CD9 (CD9 molecule)
- MRPL37 (mitochondrial ribosomal protein L37)
- WDR46 (WD repeat domain 46)
- GTF3C5 (general transcription factor IIIC subunit 5)
- ZNF442 (zinc finger protein 442)
- MYL6B (myosin light chain 6B)
- ARF6 (ARF GTPase 6)
- SF3B2 (splicing factor 3b subunit 2)
- RPUSD3 (RNA pseudouridine synthase D3)

Decreased expression (7):
BCL7B, PRPF4, TMA7, ADCY8, PIGBOS1, CSTB, NPIPA2
